# MYC_Activation - 2 hours_GDS2025_723_mouse_Pancreatic islet beta cells

Organism: Mus musculus (genes given as human orthologs)
Source: Harmonizome dataset GEO Signatures of Differentially Expressed Genes for Gene Perturbations
Set type: gene perturbation
Association: gene-gene associations by differential expression of gene A following perturbation of gene B
Measurement: gene expression by microarray

Increased expression (307):
ABCB8, ABR, ACRV1, ADIPOQ, ADPGK, ADSL, AFG2A, AKT1S1, ALAD, ALAS2, AMY2A, ANKRD28, ANXA1, AP1AR, APBA2, APBB1IP, ARFRP1, ARHGAP5, ARHGEF3, B2M, BAZ1B, BCL2L10, BGLAP, BPGM, BZW2,
C3, CA1, CA2, CACNG2, CARHSP1, CASP14, CASP4, CAVIN2, CBR3, CCDC152, CCDC80, CCL13, CCL2, CCL25, CCT8, CD14, CD1D, CD48, CD53, CD72, CD82, CD8B, CDC50A, CDCA7, CDH5,
CDIPT, CDK18, CDO1, CEBPD, CEL, CELA1, CELA2A, CHRNG, CINP, CLEC3B, CLEC4D, CLGN, CLPS, CLU, COCH, COL5A1, COL6A2, COMMD3-BMI1, COP1, CPEB1, CRTAP, CSTF2, CTRB2, CTRL, CTSE,
CUL1, CUL4A, CUZD1, CXCL12, CXCL13, CXCL2, CXCL3, CXCL6, CYTH1, DAB2IP, DAP3, DBI, DCN, DDX51, DHRS3, DHX15, DMBT1, DMD, DNAAF10, DNAJC2, DNAJC21, DPYSL2, DRC5, DUSP1, EIF3J,
EIF4EBP1, ELOVL1, ERH, ETAA1, EZR, F3, FASN, FASTKD5, FGF1, FKBP5, GADD45B, GBA2, GBP2, GFPT2, GGCT, GGH, GJB2, GMIP, GPAM, GPR83, GPS1, GSN, GSX1, GTF2A2, GTF3C2,
GUSB, HABP2, HAS1, HCK, HCN1, HEPH, HP, HTR2C, IER3, IFI30, IFRD2, IGF2, IL15RA, IL6, IMP3, INHBC, IRF8, IRS1, ISYNA1, JPT1, KCNA2, KCNH1, KLHL24, KLK3, LAMP2,
LAS1L, LGALS1, LGALS3, LILRB4, LIPA, LRG1, LRRFIP1, LY6G6D, LY86, MAFF, MAP2K4, MAP3K6, MAPK12, MCOLN2, MGST1, MGST2, MID2, MOG, MRC1, MRPL42, MSH3, MXI1, MYF5, NAPSA, NAV1,
NCBP1, NEUROD4, NFS1, NHP2, NKAIN1, NOCT, NOP2, NOP56, NPM1, NR1D1, NSMCE1, NUP85, NUPR1, ODF1, PAK1IP1, PCGF5, PCSK5, PDK1, PDPN, PHB2, PHTF2, PIP4K2A, PKP4, PLAC8, PLIN4,
PLK3, PNLIPRP1, PNLIPRP2, PNO1, PON1, PPARG, PPP2R5A, PRKCB, PRSS1, PRSS2, PSAT1, PSME3, PTCD3, PTGER4, PTPN13, PTX3, RAC2, RARRES2, RASA3, RASSF5, RCAN1, REG1A, REG1B, REG3G, RGS2,
RGS3, RNASE1, RNF2, ROCK1, RPS23, RRP12, RRP1B, RRS1, S100A6, SCD, SCG2, SEMA3C, SEPTIN7, SERINC3, SERPINE1, SERPING1, SETD6, SH3BP2, SINHCAF, SIX4, SLC10A6, SLC12A5, SLC16A1, SLC25A11, SLC29A2,
SLC37A4, SLC6A15, SMC6, SMOC1, SNU13, SOCS3, SPHK2, SPIC, SPPL2B, SPRTN, SPSB1, SRM, SSB, SUMO1, SURF2, SYCN, TAC3, TAF8, TAL2, TBC1D14, TCERG1, TCOF1, TDRP, TENT5A, TFDP1,
TFF2, TGIF1, THBS1, TIMCC, TIMM8A, TIMP2, TLE1, TLE3, TLR7, TLX3, TMEM123, TNFAIP1, TOM1, TOM1L1, TPP2, TSR1, TYSND1, UBE2G1, UCK2, USP7, UTP4, VCAM1, VHL, WDR55, XDH,
ZAP70, ZBTB16, ZCCHC7, ZFP36, ZFP36L1, ZG16, ZYX

Decreased expression (171):
ABCD4 ACOD1 ADCY6 ADGRE5 ADPRM ALOXE3 AMBP ANXA10 AP1S2 AP2A1 APOA4 ARMCX2 ARTN ASIC5 ATG5 ATP6V1E1 B3GALT1 BAG3 BARX1 BCL2L13 BIK BIRC5 BUB1 BUB3 CD40LG
CD44 CDH4 CDS2 CDX2 CELF4 CHEK1 CIDEA COX8A CPXM2 CREB1 CRX CRYBA1 CSF1R CSTF3 DCX DDIT3 DDX5 DIO1 DRAM2 DUSP11 DYNLL2 EEF1A2 EHMT2 EIF2D EMD
EML5 EPCAM EPO ERI2 EYA4 FHDC1 FLCN FLII FPR2 FRMD5 GATAD2A GLE1 GNPDA1 GNRHR GOLPH3 GRIA3 HMOX1 HOXA2 HOXD8 HTATIP2 HTR3A ICOS IGFBP7 IGFBPL1 IGSF10
IKBKB IL11RA IL18R1 INCENP ING1 ITGAM KCNJ4 KDM3B KLF4 KPNB1 KRT84 LACTB2 LSS MAGED1 MAP2K1 MAPKBP1 MBD3 MDM2 MED1 MRPS34 MTHFR MTIF2 MTRF1L MXD3 MYEF2
MYT1 NIT1 NMT2 NNAT OPRL1 OSBPL11 PABPN1 PARD6A PARG PDS5B PGR PGRMC1 PITX1 PMS2 POLR3K PPARD PPM1B PPP1R2 PRELID1 PSPH PTGDR PTPN9 PTPRE RAD52 RASD1
RCBTB1 RELL1 RHOD ROS1 RPTN SELENOT SERGEF SFRP2 SFTPD SLC22A17 SLC25A25 SLC34A2 SLC4A3 SLC51A SLC66A2 SLIRP SMIM20 SNW1 SOX10 SPP1 SPTLC1 SSPN SSTR5 STK11IP STK40
STX5 SYT3 SYT6 TBX2 TCTA TGDS THAP4 TM2D3 TMED9 TMEM134 TMPRSS2 TNPO3 TOR3A UBA3 UBA5 UBE2N UBE2O UFD1 VIL1 ZBTB7A ZNF821

Study: GDS2025
Link: http://www.ncbi.nlm.nih.gov/geo/query/acc.cgi?acc=GDS2025
